Gene list: SUSD3
Species: Homo sapiens
Database: Harmonizome dataset CM4AI KOLF21J CRISPRi Gene Perturbation Atlas
Description: sushi domain containing 3.  (NCBI Entrez Gene Database, 203328)
Set type: gene perturbation
Association: gene-gene perturbation associations by differential expression of gene A following perturbation of gene B
Measurement: gene expression by RNA-seq

Increased expression (286):
AKR7L, CSTL1, PTH2, LYVE1, CSMD3, NFAM1, MYOM2, SLC23A1, VAMP5, ARSF, TPSD1, PTGER4, HPGD, GMFG, GJB3, PROB1, SACK1E, NPPC, ALOX15, KNG1, CYP2E1, CYB561D1, KLRD1, HES3, SERPINE1,
PGBDF, RASSF10, C8orf48, PDZD9, MOGAT3, CRIP1, NOXRED1, EBI3, DYRK2, CHTF8, KRTAP13-4, PITX3, DBH, ANKRD30A, APOA1, NLRP1, GALNT5, CEACAM20, DNAH1, CYSRT1, LEP, KIF2B, FAM216B, TRPC5OS, GALR3,
SPHK1, MPP4, LOC105378220, NMUR2, HES2, ZNF30, C6orf52, ARSH, CNDP1, SHISA3, PDE6C, SPMAP1, SEPTIN4, ALPG, PHF24, GOLGA6L7, PLG, OPRM1, ALX1, BNC1, SRGN, MLN, APOBEC3G, LOC107986837, ENKUR,
NTMT2, DIPK2B, SPMIP1, LITAFD, REELD1, DEFB109B, CIMAP1B, LOC124906010, TMEM238L, ACP7, CFAP276, H2BC3, DNAI3, TAFA3, GBA1, PROC, MIOX, SLC22A25, LIX1, MAG, DSG1, PTGDR2, PCDHB12, TMEM91, ACOT1,
OR2A5, DNMT3L, KBTBD13, ARHGDIG, PIGZ, ZIC4, C1orf167, SMTNL2, ZBTB22, CDKL4, CNTN6, FOXD4L5, LRRC70, ADPRH, SAA4, C7orf57, PGLYRP1, TMEM179, GJD2, TFEC, PLEKHG7, GLYATL3, KLF5, MAB21L1, WFDC6,
ADAM7, OTUB1, ATAD2, CD53, SH2D4B, TREH, CDH19, APOC2, FAM209A, HOGA1, NANOGNB, ANKRD61, KCNK4, MR1, ERICH6, GRIN1, DYDC1, POLD4, ZDHHC11B, PIH1D2, BTNL3, NUTM1, ARR3, CLRN1, C2CD4D,
CCL19, PRH2, AFF4, IDI2, TCAP, RBBP8NL, C1orf105, MYADML2, ROS1, SERPINB2, CCNA1, LIF, PDK4, MORN5, RUSC1, TPPP2, VWA3B, LYL1, RRH, SSC5D, ANKS4B, LRRK2, GTF2A1L, PTH2R, SEL1L2,
VSTM1, ITGB3, GLB1L2, NR1D1, ABHD1, CLCNKA, SLX1A, TRPM2, ADM5, AQP1, DCSTAMP, ELANE, DDX4, ACKR1, PRAM1, NTSR2, TBC1D28, TBC1D21, DEFB134, THEM6, ERMN, MSANTD1, FRZB, ALLC, RPL35A,
EBF4, C10orf90, FNDC8, SMIM22, PIK3C2G, GBA3, DNAJB6, C19orf73, DLST, NDUFB11, WRAP53, NBAS, ITGB4, DUSP26, CLSTN1, MYH2, HSPB1, GALNTL6, EVL, PGAP2, SHROOM3, NDUFB4, GDPD1, DNAJC28, SLC39A11,
RDH5, TTC8, DYDC2, ADGRL4, PLA2G6, RPS26, MOB1A, SEC11A, NES, EFNB2, MPI, VWA2, NDUFB8, CRLF2, H2AC11, PGS1, TMEM160, EEF1B2, PCBD2, PITPNB, ZNF211, MRPS6, TLL2, DAD1, EIF2S2,
UHRF1, ZNF431, PEA15, FAM229B, ATP6AP2, PAM16, MKRN1, CHCHD3, CRACR2A, KRR1, COXFA4, SRPX, NDC1, CFLAR, ZMAT4, NUP153, MAP2K1, ARL2, DDX19B, KRTCAP3, PSMC2, ELOB, STAT6, ARL5B, CALM2,
PKDCC, LINC02762, PEX3, SREK1IP1, FRG1, CDC14B, CBX3, ZNF311, PKD1L3, LRP4, DACT1

Decreased expression (119):
- DIO2 (iodothyronine deiodinase 2)
- CAPN6 (calpain 6)
- FLVCR1 (FLVCR choline and heme transporter 1)
- CFAP46 (cilia and flagella associated protein 46)
- TNS1 (tensin 1)
- TULP2 (TUB like protein 2)
- ZNF440 (zinc finger protein 440)
- ZNF256 (zinc finger protein 256)
- BFSP1 (beaded filament structural protein 1)
- CCDC85A (coiled-coil domain containing 85A)
- MXD3 (MAX dimerization protein 3)
- HSPH1 (heat shock protein family H (Hsp110) member 1)
- NTNG2 (netrin G2)
- USP54 (ubiquitin specific peptidase 54)
- NABP1 (nucleic acid binding protein 1)
- ZNF512B (zinc finger protein 512B)
- GTPBP2 (GTP binding protein 2)
- LMBRD1 (LMBR1 domain containing 1)
- ANKLE1 (ankyrin repeat and LEM domain containing 1)
- ZNF667 (zinc finger protein 667)
- NRG4 (neuregulin 4)
- TRAK1 (trafficking kinesin protein 1)
- EIF2D (eukaryotic translation initiation factor 2D)
- PFN2 (profilin 2)
- COQ8B (coenzyme Q8B)
- NAALADL1 (N-acetylated alpha-linked acidic dipeptidase like 1)
- ST6GAL2 (ST6 beta-galactoside alpha-2,6-sialyltransferase 2)
- RYK (receptor like tyrosine kinase)
- TENT2 (terminal nucleotidyltransferase 2)
- GCHFR (GTP cyclohydrolase I feedback regulator)
- CNTLN (centlein)
- ZNF526 (zinc finger protein 526)
- PIMREG (PICALM interacting mitotic regulator)
- BSCL2 (BSCL2 lipid droplet biogenesis associated, seipin)
- PARP4 (poly(ADP-ribose) polymerase family member 4)
- KCNJ14 (potassium inwardly rectifying channel subfamily J member 14)
- PRR14 (proline rich 14)
- CPNE8 (copine 8)
- XPNPEP2 (X-prolyl aminopeptidase 2)
- NANOS3 (nanos C2HC-type zinc finger 3)
- MC1R (melanocortin 1 receptor)
- RGPD3 (RANBP2 like and GRIP domain containing 3)
- CEP295NL (CEP295 N-terminal like)
- NLRP10 (NLR family pyrin domain containing 10)
- CALCA (calcitonin related polypeptide alpha)
- HCST (hematopoietic cell signal transducer)
- PRB3 (proline rich protein BstNI subfamily 3)
- CA9 (carbonic anhydrase 9)
- RAB3A (RAB3A, member RAS oncogene family)
- GCKR (glucokinase regulator)
- SH2D6 (SH2 domain containing 6)
- PIWIL4 (piwi like RNA-mediated gene silencing 4)
- NT5E (5'-nucleotidase ecto)
- PABPC1L2A (poly(A) binding protein cytoplasmic 1 like 2A)
- TESK1 (testis associated actin remodelling kinase 1)
- SFN (stratifin)
- MAGI3 (membrane associated guanylate kinase, WW and PDZ domain containing 3)
- XKRX (XK related X-linked)
- PCDHGB1 (protocadherin gamma subfamily B, 1)
- KRTAP5-11 (keratin associated protein 5-11)
- SOWAHD (sosondowah ankyrin repeat domain family member D)
- VSTM2L (V-set and transmembrane domain containing 2 like)
- COL17A1 (collagen type XVII alpha 1 chain)
- DCDC2B (doublecortin domain containing 2B)
- TENT5D (terminal nucleotidyltransferase 5D)
- CFAP73 (cilia and flagella associated protein 73)
- CLTRN (collectrin, amino acid transport regulator)
- TGM2 (transglutaminase 2)
- GSTT2 (glutathione S-transferase theta 2 (gene/pseudogene))
- STARD6 (StAR related lipid transfer domain containing 6)
- RBPMS2 (RNA binding protein, mRNA processing factor 2)
- EMILIN1 (elastin microfibril interfacer 1)
- AOC1 (amine oxidase copper containing 1)
- GREM2 (gremlin 2, DAN family BMP antagonist)
- OXCT1 (3-oxoacid CoA-transferase 1)
- SLC39A6 (solute carrier family 39 member 6)
- MANBA (mannosidase beta)
- PIK3R1 (phosphoinositide-3-kinase regulatory subunit 1)
- ASGR1 (asialoglycoprotein receptor 1)
- INTS11 (integrator complex subunit 11)
- MYOF (myoferlin)
- GNPDA1 (glucosamine-6-phosphate deaminase 1)
- SLC60A2 (solute carrier family 60 member 2)
- CYLD (CYLD lysine 63 deubiquitinase)
- CELF2 (CUGBP Elav-like family member 2)
- XRN2 (5'-3' exoribonuclease 2)
- FOS (Fos proto-oncogene, AP-1 transcription factor subunit)
- GPR3 (G protein-coupled receptor 3)
- SLC45A1 (solute carrier family 45 member 1)
- SLC3A2 (solute carrier family 3 member 2)
- SGCB (sarcoglycan beta)
- H1-5 (H1.5 linker histone, cluster member)
- RNPS1 (RNA binding protein with serine rich domain 1)
- MEMO1 (mediator of cell motility 1)
- ZNF135 (zinc finger protein 135)
- RTF2 (replication termination factor 2)
- IRAK3 (interleukin 1 receptor associated kinase 3)
- DMRTA1 (DMRT like family A1)
- RAD18 (RAD18 E3 ubiquitin protein ligase)
- ZNF628 (zinc finger protein 628)
- GLDN (gliomedin)
- NFKB2 (nuclear factor kappa B subunit 2)
- RGN (regucalcin)
- CCNL1 (cyclin L1)
- SLC44A4 (solute carrier family 44 member 4)
- BACC1 (BPTF associated chromatin complex component 1)
- KCNJ11 (potassium inwardly rectifying channel subfamily J member 11)
- MED15 (mediator complex subunit 15)
- DCUN1D2 (defective in cullin neddylation 1 domain containing 2)
- ZNF609 (zinc finger protein 609)
- PLXNA2 (plexin A2)
- SMOC1 (SPARC related modular calcium binding 1)
- TOR1B (torsin family 1 member B)
- GAK (cyclin G associated kinase)
- ARFIP2 (ARF interacting protein 2)
- AKAP10 (A-kinase anchoring protein 10)
- SAMD4B (sterile alpha motif domain containing 4B)
- TANK (TRAF family member associated NFKB activator)
- TMED3 (transmembrane p24 trafficking protein 3)
